CPC015 MCF7 24H-pyrimethamine-10.0
Homo sapiens, Enrichr library LINCS L1000 Chem Pert

Set type: genes differentially expressed after treatment with a drug or compound
Resource: https://clue.io/

Up-regulated or higher (11):
- HTR5A (5-hydroxytryptamine receptor 5A)
- AMACR (alpha-methylacyl-CoA racemase)
- SLC27A3 (solute carrier family 27 member 3)
- PWP1 (PWP1 homolog, endonuclein)
- CHAC1 (ChaC glutathione specific gamma-glutamylcyclotransferase 1)
- BHLHE40 (basic helix-loop-helix family member e40)
- AOX1 (aldehyde oxidase 1)
- HDAC6 (histone deacetylase 6)
- ADH5 (alcohol dehydrogenase 5 (class III), chi polypeptide)
- ASRGL1 (asparaginase and isoaspartyl peptidase 1)
- CDKN2A (cyclin dependent kinase inhibitor 2A)

Down-regulated or lower (6):
HCG4B, CDH4, COCH, RPN1, FEZ2, ANK1
